Organism: Mus musculus
Source: Enrichr library SysMyo Muscle Gene Sets
Set type: genes differentially expressed in disease samples or models against controls
Resource: http://sys-myo.rhcloud.com/

Down-regulated or lower (6):
Il15, Nedd1, Plaat1, Cyfip2, Ndufa12, Ndrg4

Set: MGS928 Murine age7wk heart MT KO v WT GSE23598
Study: GSE23598
